# CA-42-YI34_1uM

Organism: Homo sapiens
Source: Harmonizome dataset NIBR DRUG-seq U2OS MoA Box Gene Expression Profiles
Set type: drug perturbation
Association: gene-drug perturbation associations by differential expression of gene following drug perturbation
Measurement: gene expression by RNA-seq

Dose=1uM, ZY63TG2Nhl, Deoxycytidine kinase-1 inhibitor;DCK gene inhibitor targeting DCK (Novartis, 24883191)

Increased expression (196):
FKBP1A GAPDH KRT17 TIMM17B SNRPA IMPDH2 RHOG MAPK12 LMNA FES RPS15 MYL6 LSM7 NDUFA11 RRP9 UBE2C VPS28 MVP CDC20 EIF3C LGALS1 PDLIM4 HSD17B10 RPL15 TNNI3
MFAP2 PCOLCE BCAR1 CTSD C12orf57 TECR NAA10 KRT8 CPNE1 HSPB1 POLR2E PPDPF SEC61A1 THOC6 DLGAP3 VKORC1 SEM1 SNRPB TRAP1 PKIG ASPSCR1 RPL37A VAPA FXYD6-FXYD2 HDLBP
P4HB IFITM3 NUCB1 RABAC1 TAF6 ASL UBE2L3 RPL18 MYDGF TIMP1 RPL18A EIF5AL1 COX8A ABHD14A-ACY1 INTS11 AGTRAP NDUFS5 CUEDC2 PLEC SSC4D PPP1R9B TPM2 SSNA1 SYNPO RAD9A
SLC75A1 FAM50A MCM4 UBTD1 HIRIP3 SCAND1 ZNRD2 ACD TIMM8B CIB1 APLP1 ARF1 C6orf15 ATOX1 LAMP1 TBCB TMEM258 UBB DDRGK1 PTK7 KEAP1 PRRX2 TMEM9 ENTPD8 PTRH1
IFITM2 PINX1 ALDH7A1 SNX8 MAPKAPK2 NDUFB10 KIF22 PKMYT1 CENPM PTOV1 NDUFS7 PHPT1 BSG PRPF8 UBXN1 MADD ARC GPAA1 ECI1 PLXNB2 SUN2 GRINA CCT7 SLC22A17 PDZD2
PNPLA6 DDIT4 LHPP ZNF579 ARPC4-TTLL3 PCED1A YIF1A NPLOC4 ABTB1 ARHGEF25 SPSB2 PAQR4 APRT KLHL25 IDH3G SCYL1 PRPF38B LTBP4 STK11 CA8 TUBG1 TRIM47 GSDMD NDUFB7 ZKSCAN4
ARHGEF40 SSR4 AURKAIP1 SYTL1 MOV10 C1orf198 DOK7 MOGS SF3B6 HDGFL2 PRDX2 SLC12A5 BUD31 PRAF2 VPS51 WASF2 B9D1 RNF166 FKBP1C RBM38 MOB2 CDC34 TAGLN ZDHHC12 NDUFA3
EIF3G CENPB MAP2K2 NPPC KRT18 CARM1 TNPO3 NAA60 C19orf81 TIMM44 WDR46 CFLAR FZD2 TINAGL1 PEX14 FTL HGS NDUFV3 JUN A1BG UCK2

Decreased expression (907):
TMA7, GTF2A2, CYCS, PPP2CB, PARD6G, RAB1A, TMSB10, SRSF3, TPT1, RAB5IF, EEF1A1, RPL12, ABT1, TOMM5, SUGP2, GNAI3, MRFAP1, ZPR1, MRPL20, CFL2, BTF3L4, TIMP3, GGH, RPS12, EEF1D,
MPC2, JPT2, CKAP2L, ACTG1, PPP3CA, RPL23, MRPL41, TACC3, TARDBP, RPS8, SALL2, EIF1, CMSS1, STMN1, YBX1, GNL3, RPS4X, TAF9, SMIM20, NBEAL1, UNKL, RPS3A, RAN, RPS6, COA4,
AHCY, MORF4L2, CCT6A, EIF4G2, PTPN23, PRAME, CENPW, HINT1, DUSP12, ARF6, MAGEA3, RPL22, PLAU, SCPEP1, HNRNPA2B1, GLRX, PEBP1, CDK4, HDDC3, DPY19L1, SS18L2, FTH1, OTULIN, PSMA5, FOXK1,
CMAS, MGAT5, SDHAF3, ILF2, OIP5, SRSF2, DR1, HDAC2, RPL36AL, NUB1, MAGEA12, TMEM9B, TMED3, MOB3B, EIF3L, GLRX5, ZWINT, MRPL3, GMNN, DUT, RPS20, EID2, PABPC4, LPIN2, CYFIP1,
PCLO, SRSF7, TUBB6, ERH, SLAIN2, JAGN1, XPO1, PUF60, RPL9, PSMA1, BOLA3, TXNL4A, TLCD3A, THEM4, MFF, SELENOK, CPSF7, ELMO2, C11orf58, HILPDA, ATP5PF, GTF3A, MRPS23, TMX4, GLOD4,
SHQ1, YBX3, RPS24, SNRPF, LSM3, EPB41L3, RPL5, EIF4E2, ASTN2, SLC25A5, COPRS, GABARAPL1, PPP1CC, AKR1B1, DNAJC25-GNG10, UQCRH, PFN2, KDSR, RRAD, NDUFB2, ERLIN1, TRIAP1, LEPROTL1, CBFB, CHD1L,
CHCHD1, CCDC85C, BFAR, SETD7, CIAO2A, PLPBP, JPT1, CALM2, OGFRL1, MSMO1, PET117, GLO1, VEZF1, HACD3, ZNF655, PCF11, TIMM29, OLA1, SUGCT, STYX, PLAA, RPL4, TMEM33, TOP2A, NUCB2,
NUDCD2, IGF2BP2, PAICS, GOPC, SLC39A14, COX5A, MRPS7, SMYD2, VMA22, NSUN2, RAP1B, TCP11L1, UQCRQ, MAPK1IP1L, MRGBP, NARS2, COPS2, CFAP20, CASC3, DAND5, TLE1, EMC6, LAMP2, MRPL55, ORMDL1,
PSMG3, HMGN3, ABCD3, RHOA, MASTL, POTEF, DDB1, ATP6V1G1, ATP11A, YWHAZ, CMBL, MPLKIP, VIM, RTN4, CRLS1, RPL27A, RRP36, TAB2, NDC80, CKLF, BNIP2, C5orf24, LLPH, DNPEP, HNRNPF,
SPATS2L, ZC3HC1, LTV1, ARPC2, COPS9, FCF1, UGGT1, ROCK1, VAMP1, BEX2, RPS27A, CLTC, RFWD3, ALDH9A1, CDC42, RRP1B, METAP2, RPP30, HMOX1, DUSP3, STARD4, SMC4, HTD2, PAPOLA, UBE2D3,
FAR1, COA6, TYMS, RPL32, GINS4, UBE2J1, TPM1, MCAM, COX7A2, TMEM263, MTCH1, SPARC, DNAJA1, STAMBP, VMP1, PDCD2, CTCF, TACR1, DDX17, COQ10A, CLCC1, TTPAL, CTR9, RCAN2, HLA-B,
SNAP29, SLC25A32, PPA1, HNRNPR, RNF41, AAGAB, NMT2, COTL1, CFH, TUBB2A, PLEKHM1, BUB3, MRM2, EEF1G, PNMA2, GRHPR, RSL24D1, GINS1, ICE2, MACF1, MAGEF1, FSTL1, SNRPC, TFG, DYNLL1,
C12orf75, COMMD3, PPCS, IPO7, IRF2BP2, IL11RA, TELO2, AK1, NDUFAB1, RRS1, RPS13, KPNA2, TENT5B, ARRB2, RABIF, MAGEA1, ILRUN, POLR2H, SYF2, RPL7, MYC, HEBP2, ARPC1A, CCT3, USP33,
ZHX3, COL8A1, NAA50, PTPN3, DNMT1, DNAAF2, NDUFS1, CLNS1A, CAV1, GATAD2A, TCEA1, TOLLIP, FOXD1, TENT4A, ANKRD39, CLPTM1L, TXNRD1, DYNC1H1, NRAS, UBE2S, IREB2, KTN1, DOLK, ADGRA3, GPN1,
IDH3A, TMEM230, GGT1, DIAPH3, PCYT1A, WBP11, UBFD1, BLMH, NOTCH2NLC, RPSA, GTF2H1, PDIA5, ALKBH3, ARPP19, NOP2, TFAM, TWF1, SEC61B, BRD9, WAPL, ATF5, MBTPS1, ARHGEF2, NPR2, JTB,
HSPA9, NT5DC3, EXT1, SERF2, ANP32E, ESCO2, PCGF1, NDUFAF6, EXTL2, SELENOH, ASPHD1, NRBF2, C9orf40, KCNH8, GTF2B, EPS15, NOP16, TSNAX, NAB1, NSA2, MTPN, NUP155, ACOT9, TMEM186, UBE2E3,
PDGFA, SLC39A10, RHOBTB3, PTCH1, RPL19, ANXA8L1, HBS1L, AKAP9, KIF23, PCBP1, CALM1, NOB1, VPS25, PDF, EIF5B, SPAG5, ZDHHC7, GHITM, CBX1, FAM32A, SAMD8, PSMD11, ANKRD10, OGFOD1, ZFP64,
MCM3, SFXN2, SLC7A1, ATP5MC3, PIGC, APBB2, SAYSD1, IER5, CDK2AP1, ELMOD3, PDE10A, KDM5A, RPS6KB1, YWHAQ, USP6NL, CERK, BOD1, LETM2, PFDN1, ACTN1, SAR1A, TM4SF1, CCN2, CENPV, DBI,
TSR3, LAMTOR3, CDK1, PRRC1, SLC19A1, FAM107B, PCNX2, RHEB, VPS26A, SSH2, SELENOW, NBPF26, SLIRP, CLIC1, SNRNP27, MORF4L1, ACTR10, PPIA, BZW2, CKS1B, TUBA1C, MSH2, ARF4, WDR77, RIPK2,
GPC4, PLPP1, TXNDC12, UBR2, KLHL12, TAF1D, SACK1H, BAG2, SOD1, KHDRBS1, SH3GLB1, PRCC, KRIT1, MRPL32, NCKAP1, TOR4A, WDR82, GUF1, PPM1D, RC3H2, GALT, LIN9, CHCHD3, MBD1, TMEM184C,
PTGES3, MTX2, SNRPA1, PDSS1, MFN2, GABPB1, FNBP1L, LIN28A, CLIP4, CITED2, TGIF1, MRPS17, PHF14, MCUR1, RPS23, SMIM10L1, ENOPH1, RAB24, RPS17, EIF5, TMEM98, RBM17, TMEM237, VSTM1, MSX1,
NCOA7, PLK2, LRCH3, STAM2, MKKS, ADIPOR2, PPIF, SEC14L2, PIP4P1, OXSR1, ICE1, MED14, ADD3, LSM1, BTN3A3, TRIM44, QRSL1, PRCP, EIF1B, GNAS, SMOX, ZNF875, UBR5, ADRA1B, PTPMT1,
NDUFS8, SPTLC2, LIN7C, CNBP, PAFAH1B1, TXN2, PLPP5, PRRT3, C17orf58, DPH3, PITPNB, MRPL35, CENPP, FAM219A, MANEAL, WDR73, LSM2, ATP5MF, MT2A, FXN, MYEOV, ATP6V1A, YRDC, ITGAE, EPOR,
CSE1L, PIP5K1A, B3GALNT2, ARFGEF2, RPL3, REEP4, KCNC4, BORCS5, CEBPD, EXOSC7, GP6, CRKL, DAB2IP, RNF103-CHMP3, PGK1, DSN1, PTPN21, PPP1CB, EIF3B, RPL35, NBDY, BOLA1, COX7A2L, HSBP1, ADI1,
PDHB, PAIP1, EXOC4, UXT, COPA, HNRNPD, HMGN1, MTMR3, CCT5, MYO19, CORO1C, CMC4, QDPR, RNF138, FAM204A, TOR2A, SLTM, KANSL1, NPPB, SMUG1, KRT10, RAD23B, RHOT1, RAB11FIP1, TMEM245,
ITGAV, MUSK, PXMP2, TRERF1, PWP1, RDX, COX14, TMEM127, SNRPG, GLS2, ATP6V0E1, PRDX1, ABHD17B, DDX5, XXYLT1, PPP1R10, DLAT, RRAGC, RABEPK, NCBP2, ARL6IP1, SP6, THAP11, PRAG1, CDK2,
GMEB2, RIC1, CD47, PARP1, PTTG1IP, GABARAPL2, AMZ2, HEATR1, PPP2R5E, ZBTB20, NADK2, CNOT2, PNRC2, CANX, BRD1, YWHAG, TSLIG1, SMU1, MFAP1, TPI1, DYNLL2, NCAPG, ERBIN, B2M, SS18L1,
RAPGEF2, SOWAHC, SOCS5, POLR2K, ARL6IP5, SND1, XRN2, KNSTRN, RNF213, RAD17, HSF2, MRPL33, SDHB, SRFBP1, LRRC37B, TRADD, CNOT12, MAP1LC3B, RPL7A, GSE1, LDHD, RPL26, ANKRD13A, ITSN2, NHSL2,
ANKRD50, MRPS14, RAB32, HOXC11, MRPS22, RRAS, CAPZA1, SIK3, DDX55, UBE2V2, MRPS27, SMCHD1, STX16, MSRB3, HTRA3, NR3C1, CNTNAP1, SPATA2L, CCNA2, RBL2, IQCB1, N4BP2L2, SLC16A1, CREM, TTI1,
CDCA2, UTP25, ORC5, WASHC5, PPIP5K2, RBM3, VPS35, ABCF1, C1QBP, RSAD1, TMEM128, EXOSC3, RRM2, HERC1, ERAL1, MRPS35, LFNG, ISCU, RTF2, CCDC62, HCCS, POLR2M, YBEY, CCNQ, HACD1,
RAD50, BAX, HDDC2, NT5C2, CYLD, PYURF, COX6A1, ECHS1, SLC67A1, UBE2N, RHPN2, AEN, CAP1, UBE2K, LIMA1, MRPL11, MEMO1, ABCF2, RPL29, CCND2, C18orf32, LENG8, HP1BP3, LMAN2, SUSD1,
TXNDC17, PPP2R5D, UQCRHL, DGUOK, GGPS1, SHROOM3, KMT2E, TM7SF3, GBE1, LBR, MINDY3, LPP, MED9, ATP5PB, CCNE1, PGM1, STAT1, GDI2, HSPA12A, DPH7, KCMF1, MRPL51, MELK, RBBP4, MRPL57,
ING3, GYS1, NME7, PGM3, TLR4, NIFK, CSNK2A2, LARP4, UBE2B, AOPEP, TADA2A, CCDC43, CNTROB, GALNT18, ANXA5, DHRS4, BANF1, PSMD14, GTF2E2, NECAP2, RPS7, NENF, WDR20, RPGRIP1L, TIMM23,
POLDIP2, DHX36, UBE2D2, MCM8, BLOC1S1, CCT4, EPB41L2, MCL1, SEC22A, ARHGAP11A, CEP76, SMIM12, SUN3, GON7, CAMK2B, TMEM38B, COQ7, AKIRIN1, NUP54, NEIL3, MLXIPL, DKK3, PITX2, TFDP1, PHF13,
XRCC5, IL17B, MED29, TRAPPC6A, SRD5A1, PEA15, ADIPOR1, CHORDC1, CGRRF1, SHISA9, BLOC1S5, TUBD1, AMIGO2, NSD3, YES1, TEX2, ANXA1, ACAD8, DPY30, PRMT6, USP39, NCOR1, ZSCAN32, PSMD9, CNN3,
CPEB1, ELAVL1, ZNHIT6, TRIM62, HMGB2, FKBP5, NANS, CFAP58, NAT8, STK40, MRPS16, KLHDC10, TOMM40L, KHSRP, BCAP31, RELL1, MSTO1, DNAJC10, CSTF3, SDR39U1, UCN, SRXN1, TBC1D24, CNOT7, DCUN1D5,
DPP8, CCZ1B, TMEM14B, GTF2E1, HAT1, SOS2, GTPBP4

Link: https://pubchem.ncbi.nlm.nih.gov/compound/24883191
